Organism: Homo sapiens
Source: Harmonizome dataset Tahoe Therapeutics Tahoe 100M Perturbation Atlas
Set type: drug perturbation
Association: gene-drug perturbation associations by differential expression of gene following drug perturbation
Measurement: gene expression by RNA-seq

Increased expression (100):
PTMA, HSP90AA1, HSP90AB1, ENO1, RPL4, RPS3, MT2A, EGR1, TOP2A, RPS6, HSP90B1, SET, KTN1, RPL37A, FTL, RPL26, RPS2, TMSB10, SRRM2, RPS8, RPS19, RPL23, RPS12, RPL5, RPL18,
HNRNPDL, TPM3, EIF1, YBX1, RBM25, RPL31, RACK1, INHBA, EZR, HNRNPU, RPL17-C18orf32, B2M, HMGB2, BNIP3, RPS27, MXI1, TAF1D, PRRC2C, RPS17, PKM, HNRNPA1, RPL12, NPM1, FTH1, CALR,
PABPN1, RPL36, RPS27A, HSPD1, RSRC2, BHLHE40, HMGN2, MATR3, ZNF292, HLA-A, RPS5, RANBP1, ANP32B, SF3B2, TMSB4X, PPP1R15A, SPTBN1, HDGF, KMT2E, JUN, KIF5B, RPL13A, CENPF, RPLP1, PNN,
EGLN1, SMARCC1, IGFBP2, HMGB3, S100A9, RPS18, ANP32E, RPL30, AKAP9, HGS, EIF3A, DNAJC5, EIF5B, PRRC2A, PABPC1, RBPJ, KPNB1, OGA, RBM39, SMC1A, RPL7, PRC1, SERPINE1, RIOK3, TAX1BP1

Decreased expression (100):
- PDE10A (phosphodiesterase 10A)
- NALF1 (NALCN channel auxiliary factor 1)
- GPC6 (glypican 6)
- NRG1 (neuregulin 1)
- TENM1 (teneurin transmembrane protein 1)
- GRIK1 (glutamate ionotropic receptor kainate type subunit 1)
- RIMS2 (regulating synaptic membrane exocytosis 2)
- ADARB2 (adenosine deaminase RNA specific B2 (inactive))
- SNTG1 (syntrophin gamma 1)
- PDE4B (phosphodiesterase 4B)
- SMYD3 (SET and MYND domain containing 3)
- NCKAP5 (NCK associated protein 5)
- MDGA2 (MAM domain containing glycosylphosphatidylinositol anchor 2)
- NKAIN2 (sodium/potassium transporting ATPase interacting 2)
- CNTNAP2 (contactin associated protein 2)
- SGIP1 (SH3GL interacting endocytic adaptor 1)
- FGF14 (fibroblast growth factor 14)
- ROBO1 (roundabout guidance receptor 1)
- STXBP5 (syntaxin binding protein 5)
- PLCB1 (phospholipase C beta 1)
- PTCHD4 (patched domain containing 4)
- GMDS (GDP-mannose 4,6-dehydratase)
- RORA (RAR related orphan receptor A)
- PELI2 (pellino E3 ubiquitin protein ligase family member 2)
- KIF26B (kinesin family member 26B)
- KCNB2 (potassium voltage-gated channel subfamily B member 2)
- KCND2 (potassium voltage-gated channel subfamily D member 2)
- ARB2A (ARB2 cotranscriptional regulator A)
- TSHZ2 (teashirt zinc finger homeobox 2)
- RIT2 (Ras like without CAAX 2)
- ZNF804A (zinc finger protein 804A)
- GPC5 (glypican 5)
- AUTS2 (activator of transcription and developmental regulator AUTS2)
- UGGT2 (UDP-glucose glycoprotein glucosyltransferase 2)
- EXT1 (exostosin glycosyltransferase 1)
- STAT1 (signal transducer and activator of transcription 1)
- PCSK1 (proprotein convertase subtilisin/kexin type 1)
- RERE (arginine-glutamic acid dipeptide repeats)
- NOVA1 (NOVA alternative splicing regulator 1)
- GBE1 (1,4-alpha-glucan branching enzyme 1)
- SYT1 (synaptotagmin 1)
- GAPDH (glyceraldehyde-3-phosphate dehydrogenase)
- PCBP3 (poly(rC) binding protein 3)
- NBEA (neurobeachin)
- TXNRD1 (thioredoxin reductase 1)
- CACNA2D1 (calcium voltage-gated channel auxiliary subunit alpha2delta 1)
- ST18 (ST18 C2H2C-type zinc finger transcription factor)
- CNKSR3 (CNKSR family member 3)
- TOX (thymocyte selection associated high mobility group box)
- WWOX (WW domain containing oxidoreductase)
- MCTP1 (multiple C2 and transmembrane domain containing 1)
- LSAMP (limbic system associated membrane protein)
- ASH1L (ASH1 like histone lysine methyltransferase)
- LINGO2 (leucine rich repeat and Ig domain containing 2)
- IGF1R (insulin like growth factor 1 receptor)
- ANKRD17 (ankyrin repeat domain 17)
- CADM1 (cell adhesion molecule 1)
- ADGRL3 (adhesion G protein-coupled receptor L3)
- EPHA6 (EPH receptor A6)
- TANC2 (tetratricopeptide repeat, ankyrin repeat and coiled-coil containing 2)
- ZBTB20 (zinc finger and BTB domain containing 20)
- EFNA5 (ephrin A5)
- PDE4D (phosphodiesterase 4D)
- RGS7 (regulator of G protein signaling 7)
- RABGAP1L (RAB GTPase activating protein 1 like)
- STXBP5L (syntaxin binding protein 5L)
- RPH3AL (rabphilin 3A like (without C2 domains))
- PITPNC1 (phosphatidylinositol transfer protein cytoplasmic 1)
- NRXN1 (neurexin 1)
- PSD3 (pleckstrin and Sec7 domain containing 3)
- ASPH (aspartate beta-hydroxylase)
- PCDH9 (protocadherin 9)
- PEX5L (peroxisomal biogenesis factor 5 like)
- MYCBP2 (MYC binding protein 2)
- SCFD2 (sec1 family domain containing 2)
- TCF12 (transcription factor 12)
- DTNA (dystrobrevin alpha)
- TENT5A (terminal nucleotidyltransferase 5A)
- KLHL29 (kelch like family member 29)
- ESRRG (estrogen related receptor gamma)
- TUSC3 (tumor suppressor candidate 3)
- ZSWIM5 (zinc finger SWIM-type containing 5)
- NR3C1 (nuclear receptor subfamily 3 group C member 1)
- SYT4 (synaptotagmin 4)
- GDAP1 (ganglioside induced differentiation associated protein 1)
- NAV2 (neuron navigator 2)
- AP1S3 (adaptor related protein complex 1 subunit sigma 3)
- SLC7A2 (solute carrier family 7 member 2)
- NDRG1 (N-myc downstream regulated 1)
- KCNMB3 (potassium calcium-activated channel subfamily M regulatory beta subunit 3)
- ADGRL2 (adhesion G protein-coupled receptor L2)
- TRAPPC9 (trafficking protein particle complex subunit 9)
- FAF1 (Fas associated factor 1)
- NPAS3 (neuronal PAS domain protein 3)
- HUWE1 (HECT, UBA and WWE domain containing E3 ubiquitin protein ligase 1)
- CDK13 (cyclin dependent kinase 13)
- ASIC2 (acid sensing ion channel subunit 2)
- GLCCI1 (glucocorticoid induced 1)
- VPS13B (vacuolar protein sorting 13 homolog B)
- KCNJ6 (potassium inwardly rectifying channel subfamily J member 6)

Set: Nafamostat (mesylate)_SHP-77
Nafamostat (mesylate) perturbation in SHP-77 cell line (Tahoe Therapeutics)
